Organism: Homo sapiens
Source: Harmonizome dataset NIBR DRUG-seq U2OS MoA Box Gene Expression Profiles
Set type: drug perturbation
Association: gene-drug perturbation associations by differential expression of gene following drug perturbation
Measurement: gene expression by RNA-seq

Increased expression (50):
- EIF4EBP1 (eukaryotic translation initiation factor 4E binding protein 1)
- PQBP1 (polyglutamine binding protein 1)
- LARP6 (La ribonucleoprotein 6, translational regulator)
- MCM4 (minichromosome maintenance complex component 4)
- TRIB3 (tribbles pseudokinase 3)
- DDIT4 (DNA damage inducible transcript 4)
- TRMT112 (tRNA methyltransferase activator subunit 11-2)
- RHOG (ras homolog family member G)
- TGM2 (transglutaminase 2)
- SNU13 (small nuclear ribonucleoprotein 13)
- DNPH1 (2'-deoxynucleoside 5'-phosphate N-hydrolase 1)
- MRPS16 (mitochondrial ribosomal protein S16)
- AK5 (adenylate kinase 5)
- KRT18 (keratin 18)
- UQCRFS1 (ubiquinol-cytochrome c reductase, Rieske iron-sulfur polypeptide 1)
- NME1 (NME/NM23 nucleoside diphosphate kinase 1)
- RPL30 (ribosomal protein L30)
- SLC1A5 (solute carrier family 1 member 5)
- OXLD1 (oxidoreductase like domain containing 1)
- KRT81 (keratin 81)
- COX7C (cytochrome c oxidase subunit 7C)
- ATF4 (activating transcription factor 4)
- MYEOV (myeloma overexpressed)
- OVGP1 (oviductal glycoprotein 1)
- MTHFD2 (methylenetetrahydrofolate dehydrogenase (NADP+ dependent) 2, methenyltetrahydrofolate cyclohydrolase)
- NUPR1 (nuclear protein 1, transcriptional regulator)
- RPL23 (ribosomal protein L23)
- UBA52 (ubiquitin A-52 residue ribosomal protein fusion product 1)
- PSMB3 (proteasome 20S subunit beta 3)
- SLC3A2 (solute carrier family 3 member 2)
- RPL29 (ribosomal protein L29)
- TMEM258 (transmembrane protein 258)
- BUD23 (BUD23 rRNA methyltransferase and ribosome maturation factor)
- PYCR1 (pyrroline-5-carboxylate reductase 1)
- DDTL (D-dopachrome tautomerase like)
- APRT (adenine phosphoribosyltransferase)
- NOP16 (NOP16 nucleolar protein)
- RPL15 (ribosomal protein L15)
- UPF3A (UPF3A regulator of nonsense mediated mRNA decay)
- MRPL36 (mitochondrial ribosomal protein L36)
- AKR1B1 (aldo-keto reductase family 1 member B)
- CHAC1 (ChaC glutathione specific gamma-glutamylcyclotransferase 1)
- PCBD1 (pterin-4 alpha-carbinolamine dehydratase 1)
- CLDN1 (claudin 1)
- ZNF593 (zinc finger protein 593)
- BABAM2 (BRISC and BRCA1 A complex member 2)
- GLIPR1 (GLI pathogenesis related 1)
- RPL37 (ribosomal protein L37)
- KCNMA1 (potassium calcium-activated channel subfamily M alpha 1)
- DENND10 (DENN domain containing 10)

Decreased expression (26):
NDUFA9, DHRS2, TCF25, GSTZ1, LUC7L, GSN, ID1, MRPL23, MAGED1, CLU, RBM3, CLPTM1L, HSPA1A, JPT1, FDXR, LMNA, PKM, CALR, CSE1L, ABHD4, GRN, CDK2AP2, PTOV1, ALDH3B1, FSCN1,
MFAP2

Gene list: AC-17-PC87_10uM
Dose=10uM, Chk2 Inhibitor II targeting CHEK2 (Novartis, 9969021)
Link: https://pubchem.ncbi.nlm.nih.gov/compound/9969021
